# CPC006 VCAP 24H-16beta-bromoandrosterone-11.1

Organism: Homo sapiens
Source: Enrichr library LINCS L1000 Chem Pert
Set type: genes differentially expressed after treatment with a drug or compound
Resource: https://clue.io/

Up-regulated or higher (64):
ACKR4, ADH5, ADO, AGK, AKR1C2, ALOX5AP, AMDHD2, ANG, APOE, ARHGEF3, ARID5B, ATP11B, ATP2A2, ATP2C1, AZU1, BLCAP, CA5BP1, CAPN10, CAPN6, CCDC144A, CCL8, CD84, CDKN2A, CENPS, CHRD,
CLCN7, CTBP2, CTSB, CXCL11, DAG1, DCTD, DIO3, DNMT3L, EDEM3, ETV2, FSTL3, GJB3, GLP1R, GPR161, GRM4, HLF, INF2, ING1, KCNJ13, KCNJ14, KCNK5, KLF9, KLHL27, ME2, MIR9-1HG,
MOG, NRXN2, NUP210, P2RY13, PAFAH1B1, PKP3, PLA2G2E, PLS1, PRKAG2, PROS1, TBC1D1, TRAPPC6A, ULBP1, WWC2

Down-regulated or lower (116):
TRAM2, GUCY1A2, CDC25A, ANKRD36BP2, CPNE6, CAPZB, DPP6, SHB, CNOT4, EED, ZMYM2, CRK, GK, CHMP6, GZMH, ADGRA2, ADSS2, ZC2HC1C, ADAMTS9, CHD9, HSPA1A, AKT1, NALF2, RBM15B, ARF1,
CCP110, CDKN2D, OPLAH, CASC3, DAXX, FLNB, KIFBP, FGA, ZNHIT3, RBM6, BCL7A, AP1S1, PRKACA, COA1, MYL9, STXBP2, DCAKD, SPTAN1, ABHD2, ARMC8, RXYLT1, RRP8, CRISP3, RPL39L, ARTN,
FOLH1, PIP4K2B, HTR3A, COASY, PSME2, ZNF79, APRT, GPX1, FGFR2, CCPG1, AMH, BABAM2, TADA3, ANXA2, CCDC81, GAS7, KIF14, MAPRE3, ZSCAN12, SNCA, PTMA, ANXA2P3, GABRG2, HMGCS1, H2AC6,
CTTN, HTATSF1, UBE3B, DLGAP1, ZSCAN16, JMJD6, GNAI1, CLK4, NR4A2, CCNH, CIAO3, GABRR2, TENT4A, DUSP3, PSMG1, RRP12, COBLL1, TGFBR2, ADRB2, ATP6V1D, GRID2, APBB2, BEX4, HGF, OGFRL1,
PRDM4, CSH1, HLA-DRA, FOLR1, ANGPTL4, CAPN2, SMNDC1, TCEA2, GART, DENR, C19orf53, GTPBP4, AMBRA1, ZNHIT6, BACH1, ARL1
